Set: BRD-K23478508_-666_A375_6.0_h_10.0_um
Species: Homo sapiens
Database: Harmonizome dataset LINCS L1000 CMAP Signatures of Differentially Expressed Genes for Small Molecules
Set type: small molecule perturbation
Association: gene-small molecule associations by differential expression of gene following small molecule perturbation
Measurement: gene expression by L1000 assay

Increased expression (97):
- 1060P11.3
- ABAT (4-aminobutyrate aminotransferase)
- ADAMTS1 (ADAM metallopeptidase with thrombospondin type 1 motif 1)
- ADM (adrenomedullin)
- ALCAM (activated leukocyte cell adhesion molecule)
- ALDOB (aldolase, fructose-bisphosphate B)
- AMFR (autocrine motility factor receptor)
- ARHGEF2 (Rho/Rac guanine nucleotide exchange factor 2)
- ARPP19 (cAMP regulated phosphoprotein 19)
- ATP2B1 (ATPase plasma membrane Ca2+ transporting 1)
- AZU1 (azurocidin 1)
- BLNK (B cell linker)
- CCN1 (cellular communication network factor 1)
- CCN2 (cellular communication network factor 2)
- CD55 (CD55 molecule (Cromer blood group))
- CDH11 (cadherin 11)
- CEMIP (cell migration inducing hyaluronidase 1)
- CHIC2 (cysteine rich hydrophobic domain 2)
- COL11A1 (collagen type XI alpha 1 chain)
- COL1A1 (collagen type I alpha 1 chain)
- COMP (cartilage oligomeric matrix protein)
- CXCL12 (C-X-C motif chemokine ligand 12)
- CYP51A1 (cytochrome P450 family 51 subfamily A member 1)
- DCN (decorin)
- DHCR24 (24-dehydrocholesterol reductase)
- DHCR7 (7-dehydrocholesterol reductase)
- DUSP1 (dual specificity phosphatase 1)
- EGR1 (early growth response 1)
- EGR3 (early growth response 3)
- EIF1AX (eukaryotic translation initiation factor 1A X-linked)
- EMP1 (epithelial membrane protein 1)
- ENPP2 (ectonucleotide pyrophosphatase/phosphodiesterase 2)
- FKBP14 (FKBP prolyl isomerase 14)
- FOS (Fos proto-oncogene, AP-1 transcription factor subunit)
- FOSB (FosB proto-oncogene, AP-1 transcription factor subunit)
- FST (follistatin)
- GABPB1 (GA binding protein transcription factor subunit beta 1)
- GADD45B (growth arrest and DNA damage inducible beta)
- GLS (glutaminase)
- GMFB (glia maturation factor beta)
- GSTM3 (glutathione S-transferase mu 3)
- H1-0 (H1.0 linker histone)
- HEG1 (heart development protein with EGF like domains 1)
- HES1 (hes family bHLH transcription factor 1)
- HMGCS1 (3-hydroxy-3-methylglutaryl-CoA synthase 1)
- IER2 (immediate early response 2)
- IER3 (immediate early response 3)
- IFRD2 (interferon related developmental regulator 2)
- IL6 (interleukin 6)
- INHBA (inhibin subunit beta A)
- ITGBL1 (integrin subunit beta like 1)
- JUN (Jun proto-oncogene, AP-1 transcription factor subunit)
- JUNB (JunB proto-oncogene, AP-1 transcription factor subunit)
- JUND (JunD proto-oncogene, AP-1 transcription factor subunit)
- KCNJ15 (potassium inwardly rectifying channel subfamily J member 15)
- KDM5B (lysine demethylase 5B)
- KDM6B (lysine demethylase 6B)
- KLF4 (KLF transcription factor 4)
- KLF6 (KLF transcription factor 6)
- LDLR (low density lipoprotein receptor)
- LRRC15 (leucine rich repeat containing 15)
- MAN1A1 (mannosidase alpha class 1A member 1)
- MAP1LC3B (microtubule associated protein 1 light chain 3 beta)
- MCL1 (MCL1 apoptosis regulator, BCL2 family member)
- MFAP5 (microfibril associated protein 5)
- MGAM (maltase-glucoamylase)
- MSMO1 (methylsterol monooxygenase 1)
- MT1E (metallothionein 1E)
- MT1G (metallothionein 1G)
- NR4A1 (nuclear receptor subfamily 4 group A member 1)
- NR4A2 (nuclear receptor subfamily 4 group A member 2)
- NR4A3 (nuclear receptor subfamily 4 group A member 3)
- OGA (O-GlcNAcase)
- PENK (proenkephalin)
- PMAIP1 (phorbol-12-myristate-13-acetate-induced protein 1)
- POLR1C (RNA polymerase I and III subunit C)
- PPP1R15A (protein phosphatase 1 regulatory subunit 15A)
- PTBP2 (polypyrimidine tract binding protein 2)
- RGS1 (regulator of G protein signaling 1)
- RGS2 (regulator of G protein signaling 2)
- RUBCNL (rubicon like autophagy enhancer)
- SGK1 (serum/glucocorticoid regulated kinase 1)
- SINHCAF (SIN3-HDAC complex associated factor)
- STOM (stomatin)
- TAF1D (TATA-box binding protein associated factor, RNA polymerase I subunit D)
- TFRC (transferrin receptor)
- THBS1 (thrombospondin 1)
- THBS2 (thrombospondin 2)
- THY1 (Thy-1 cell surface antigen)
- TIMP3 (TIMP metallopeptidase inhibitor 3)
- TIPARP (TCDD inducible poly(ADP-ribose) polymerase)
- TPBG (trophoblast glycoprotein)
- TPM4 (tropomyosin 4)
- UGCG (UDP-glucose ceramide glucosyltransferase)
- ZBED2 (zinc finger BED-type containing 2)
- ZFP36 (ZFP36 zinc finger CCCH-type)
- ZNF430 (zinc finger protein 430)

Decreased expression (75):
ACTG2, AHNAK2, AKR1B1, AKR1B10, AKR1C1, AKR1C2, ALDH3A1, ANKRD10, ANXA4, AQP3, ATMIN, C11orf71, C2orf68, C3, CA12, CADPS2, CBR1, CBR3, CCL5, CCNA2, CCNF, CD9, CDKN2C, CHST1, COL1A2,
CRISP3, DUSP4, ENC1, FHOD3, G6PD, GABRP, GATA3, GNLY, HOPX, HPGD, HSPA1A, HSPA8, ITPR1, JADE2, KCNMA1, KEAP1, LIMCH1, MCAM, MGP, MKKS, MMP7, MSMB, NACC2, NBEA, NCALD,
NDRG3, NLRP2, NRCAM, NRN1, PIP, PRUNE2, PTPRN2, QPCT, RARRES1, RIN2, RNF167, SCNN1A, SFN, SLC26A2, SLC6A8, SNX10, SORBS1, SPTSSA, ST6GAL1, SYNM, TBC1D8, TCTA, TNFSF10, UCHL1, WNT5A
